# ketanserin-6649

Organism: Homo sapiens
Source: Harmonizome dataset CMAP Signatures of Differentially Expressed Genes for Small Molecules
Set type: small molecule perturbation
Association: gene-small molecule associations by differential expression of gene following small molecule perturbation
Measurement: gene expression by microarray

Increased expression (97):
- A4GALT (alpha 1,4-galactosyltransferase (P1PK blood group))
- ACE (angiotensin I converting enzyme)
- ACHE (acetylcholinesterase (Yt blood group))
- ADAM22 (ADAM metallopeptidase domain 22)
- ADGRG1 (adhesion G protein-coupled receptor G1)
- ADRA1A (adrenoceptor alpha 1A)
- ADRB1 (adrenoceptor beta 1)
- ALDOB (aldolase, fructose-bisphosphate B)
- AMPH (amphiphysin)
- ANGEL2 (angel homolog 2)
- ARVCF (ARVCF delta catenin family member)
- ATXN3L (ataxin 3 like)
- BAIAP3 (BAI1 associated protein 3)
- BCL11B (BCL11 transcription factor B)
- BEGAIN (brain enriched guanylate kinase associated)
- C3AR1 (complement C3a receptor 1)
- CA1 (carbonic anhydrase 1)
- CADM4 (cell adhesion molecule 4)
- CASP10 (caspase 10)
- CEACAM3 (CEA cell adhesion molecule 3)
- CEBPA (CCAAT enhancer binding protein alpha)
- CLCN6 (Cl-/H+ antiporter 6)
- CLEC4A (C-type lectin domain family 4 member A)
- CLMN (calmin)
- CTNS (cystinosin, lysosomal cystine transporter)
- DCC (DCC netrin 1 receptor)
- DDC (dopa decarboxylase)
- DIAPH2-AS1 (DIAPH2 antisense RNA 1)
- DMRT1 (doublesex and mab-3 related transcription factor 1)
- ENPEP (glutamyl aminopeptidase)
- FGF6 (fibroblast growth factor 6)
- FXYD2 (FXYD domain containing ion transport regulator 2)
- FZD10 (frizzled class receptor 10)
- GIP (gastric inhibitory polypeptide)
- HGD (homogentisate 1,2-dioxygenase)
- HGF (hepatocyte growth factor)
- HLA-DRB1 (major histocompatibility complex, class II, DR beta 1)
- HNRNPM (heterogeneous nuclear ribonucleoprotein M)
- IL37 (interleukin 37)
- INCENP (inner centromere protein)
- INHBC (inhibin subunit beta C)
- KCND3 (potassium voltage-gated channel subfamily D member 3)
- KCNJ5 (potassium inwardly rectifying channel subfamily J member 5)
- LOC100129648
- LPL (lipoprotein lipase)
- MEP1B (meprin A subunit beta)
- MERTK (MER proto-oncogene, tyrosine kinase)
- MGAT3 (beta-1,4-mannosyl-glycoprotein 4-beta-N-acetylglucosaminyltransferase)
- MGC2889 (uncharacterized protein MGC2889)
- MINAR1 (membrane integral NOTCH2 associated receptor 1)
- MYH7 (myosin heavy chain 7)
- MYOZ3 (myozenin 3)
- NDOR1 (NADPH dependent diflavin oxidoreductase 1)
- NOVA2 (NOVA alternative splicing regulator 2)
- NPPB (natriuretic peptide B)
- NR1I3 (nuclear receptor subfamily 1 group I member 3)
- NRCAM (neuronal cell adhesion molecule)
- NTNG1 (netrin G1)
- OBSCN (obscurin, cytoskeletal calmodulin and titin-interacting RhoGEF)
- OGA (O-GlcNAcase)
- OR10H3 (olfactory receptor family 10 subfamily H member 3)
- PAOX (polyamine oxidase)
- PCDHB3 (protocadherin beta 3)
- PCNX1 (pecanex 1)
- PDE11A (phosphodiesterase 11A)
- PDE4C (phosphodiesterase 4C)
- PDE5A (phosphodiesterase 5A)
- PGAP3 (post-GPI attachment to proteins phospholipase 3)
- PLA2R1 (phospholipase A2 receptor 1)
- PON3 (paraoxonase 3)
- PRODH2 (proline dehydrogenase 2)
- PROZ (protein Z, vitamin K dependent plasma glycoprotein)
- PRSS12 (serine protease 12)
- PSG4 (pregnancy specific beta-1-glycoprotein 4)
- RASSF4 (Ras association domain family member 4)
- RIMS3 (regulating synaptic membrane exocytosis 3)
- RIN3 (Ras and Rab interactor 3)
- RPL10 (ribosomal protein L10)
- RYR1 (ryanodine receptor 1)
- SCN5A (sodium voltage-gated channel alpha subunit 5)
- SEMA3F (semaphorin 3F)
- SEMA3G (semaphorin 3G)
- SLC2A1 (solute carrier family 2 member 1)
- SLC34A2 (solute carrier family 34 member 2)
- SLCO1B1 (solute carrier organic anion transporter family member 1B1)
- SNX13 (sorting nexin 13)
- SP110 (SP110 nuclear body protein)
- SPRR3 (small proline rich protein 3)
- SRGAP3 (SLIT-ROBO Rho GTPase activating protein 3)
- SSTR4 (somatostatin receptor 4)
- TJP3 (tight junction protein 3)
- TLK1 (tousled like kinase 1)
- TPM1 (tropomyosin 1)
- TRPC4 (transient receptor potential cation channel subfamily C member 4)
- TTLL3 (tubulin tyrosine ligase like 3)
- UBA6 (ubiquitin like modifier activating enzyme 6)
- ZNF334 (zinc finger protein 334)

Decreased expression (95):
IFNA14, TAP1, CCNT1, CD82, MRPL52, ACVR2B, FUZ, SLC9A2, FAM86C1P, ARHGEF28, MN1, CATSPERZ, NR1D2, WDR25, MILR1, SYNPO, LZTR1, CPLANE1, DRC4, SLC39A1, ATP13A2, TMC5, TOR4A, ATG16L1, TANC2,
ALPK1, FSTL3, COLGALT2, TINAGL1, HDAC7, PLEKHO2, FAAP24, ACADS, ZNF76, SCML2, MIS18BP1, YY2, C1QTNF1, FKBP10, OPA3, HSF2BP, BRPF1, TARS2, CPEB1, SYNGR3, C1orf159, SELENOP, RAD54L2, BNC2, XYLT2,
ATAD5, YEATS2, CASZ1, SOX12, FCGR2A, ALDH3A1, SPIN1, PACSIN3, RAI2, IQSEC2, ZNF551, EDIL3, SCEL, S100A3, H1-4, HOXB5, PRR7, CDT1, H1-0, PDIA3, NSMF, MAP3K12, CAPN15, HLX, RABL6,
LMNB1, SEMA3A, ZNF214, TENM1, SMAD5, PTCD2, ZNF839, RNF31, KIFC1, SEMA4D, LOC202181, DTX2, TRIM25, ASAP1-IT1, SKI, MYL5, IL7R, HIVEP3, NME5, ATPAF2
